Organism: Homo sapiens
Source: Enrichr library LINCS L1000 Chem Pert Consensus Sigs
Set type: genes differentially expressed after treatment with a drug or compound
Resource: https://maayanlab.cloud/sigcom-lincs/#/Download

Up-regulated or higher (244):
ABHD3, ACAD8, ADAT1, ADH1B, ADH1C, ADO, AFF1, AKR1B10, AKR1C1, AKR1C2, AKR1C3, ALDH1A1, ALDH2, ALDH3A1, ANKRD46, ANP32E, ANXA1, ARG1, ARHGAP32, ARL5A, ASPN, ATP2C2, ATXN7, AUTS2, AXL,
AZGP1, AZIN1, AZU1, BANK1, BLNK, BPI, BPIFA1, CA2, CADM1, CALML5, CAPN9, CAPRIN1, CAV1, CD36, CDK2AP1, CDS1, CEACAM6, CEACAM8, CENPU, CFH, CHPT1, CHST11, CKAP4, CLC, CLCA2,
CLIC3, CLINT1, COCH, COL21A1, COL9A3, CREB3L2, CRIP1, CRISP3, CSE1L, CSF2RB, CSTA, CTSG, CWH43, CXCL11, CXCL12, CXCL9, CYB5R2, CYP2J2, CYP4B1, DCLRE1C, DDX21, DEFA4, DHTKD1, DIDO1, DKK1,
DSE, E2F8, EAF2, EEF1A2, EIF3G, EIF5A, ELANE, ELP1, ESRP1, ESRP2, EXOSC4, EXPH5, F5, FABP4, FABP5, FABP7, FCER1A, FEZ2, FGF13, FGFR3, FGL2, FHL1, FMO2, FOXC1, FZD6,
FZD7, GALNT3, GAMT, GPATCH8, GPNMB, GPR87, GRK2, GSN, HACD3, HEBP2, HHEX, HIGD1A, HLA-DPA1, HLA-DQA1, HLA-DRA, HMBS, HMGCS2, HSPA2, ID1, IDH2, IFRD2, IKZF1, IMP4, IRS1, ITGA4,
ITGA6, KRT13, KYNU, LBP, LRRFIP1, LTF, LYZ, MAN2A1, MCM10, ME2, MELK, MFAP4, MFAP5, MNDA, MPO, MREG, MRPL42, MS4A3, MSMB, MUC5AC, NFATC3, NIP7, NME4, NOP16, NPIPB3,
NPRL2, NR1H2, NR2F6, OAZ1, ORM1, OXA1L, PCOLCE2, PDLIM5, PDZD8, PFN2, PHACTR4, PHLDA1, PKD2, PLBD1, PLK2, PLN, POSTN, PPL, PPP1R3C, PRDX2, PRG2, PRRG4, PRTN3, PSCA, PTGER3,
PTP4A1, RAB25, RAPGEF2, RARRES2, RASA4, RBMS1, RFC5, RFWD3, RNASE2, RNASE3, RNF130, ROBO1, RREB1, RRM2, RRS1, RUFY2, S100A12, S100P, SEMA3C, SEPHS1, SERPINB3, SERPINF1, SERPINF2, SFRP1, SH3GLB2,
SH3YL1, SHC1, SIDT1, SLC24A3, SLC2A4RG, SLC35D1, SLC38A1, SLC7A6, SNRNP25, SORBS3, SOX11, SPAG1, SRSF1, SSBP1, ST6GAL1, SULF1, SYTL2, TACC2, TCL1A, TCN1, TF, TGFA, TIMP3, TMEM131, TMEM243,
TNNC1, TOR1AIP1, TPD52L1, TPM2, TSPAN13, TTC39A, TUBB2A, TUBB6, TXNDC9, UBE2G2, UBE3C, USP6NL, UXS1, VANGL1, WASHC4, ZNF107, ZNF264, ZNF551, ZNF91

Down-regulated or lower (244):
TEX10, TFF3, GGT1, MME, HEXB, MT1F, ITPR3, TM4SF20, SFTPB, C2CD5, BGN, DHCR24, GIMAP6, PPA1, PLXND1, SIDT2, BCAT1, RASIP1, LAPTM4B, PDGFA, BANP, SLC2A3, PDGFRA, KAZN, SGCE,
PGGHG, CHST7, SLC11A1, DCLK1, ACOT9, MXRA5, ETHE1, ARHGAP26, PAPSS2, NMU, MT1E, ABCC3, CLEC2B, UNC13B, DLK1, ENO2, CD320, FLRT2, TNFRSF1B, RIN2, TSC22D3, TXNIP, AREG, AKAP12, TSPAN8,
PNMA2, CUL4B, TIMM9, CCL18, CNDP2, MVP, COLEC11, SREBF1, TM4SF1, RSRP1, PCGF2, NVL, TNC, EPS8, MICU1, TMEM97, GGA1, HMOX1, SAT1, GSDMB, DPP4, ITFG1, BNIP3L, DDX3Y, NEU1,
P4HA1, CXCL3, FSD1, COL1A1, SLPI, RBFOX2, PRKCA, CHODL, CD55, ATP9A, MAOA, NNMT, ARHGAP29, CDH17, ATP2B1, BST2, SLC7A7, CUTA, MT2A, PRKD1, NDRG1, LPIN2, CDR2L, KDM5D, ASS1,
TCEA2, FDFT1, ENOSF1, NSG1, SCG5, IL17RB, MAGEA3, MT1G, ENC1, SERPINB6, SCD, SNRNP70, JUP, BCL3, CBS, MFNG, CNR1, RNF19B, IFI44, RETREG1, RGS3, PDLIM4, JUND, TCIM, PLAT,
GCH1, ACSL4, MMD, DMBT1, PTPRM, MICAL2, CP, NEDD9, AP2A2, SRGN, ZNF589, FLOT1, NUP85, MRPS16, SCNN1A, TFPI, MDK, SST, WSB1, GRK5, HPCAL1, ANP32B, MFHAS1, BRD8, ZNF226,
ENO1, RNASE1, SLC3A1, AOC1, DNAJC12, DAPK1, VAPA, PTGS2, NELL2, RAC2, S100A6, HBP1, CTSL, FUT8, HMGCS1, CGRRF1, NDP, TLR4, DOK5, REG1A, MMP19, ME1, RPS4Y1, KCNJ2, PRSS21,
CHN2, AK4, MT1H, PIR, NENF, NRCAM, SCD5, BHLHE41, C3, LAMB3, PMP22, CSRP1, ARMCX6, SPP1, HOXD1, STX3, MKNK1, MT1HL1, ATF3, GPA33, ADGRF5, CDK5RAP3, PRDX4, KRT17, CCR1,
LDOC1, ABCG1, RALGDS, TSC22D1, EMP1, CLDN5, CCND3, HS2ST1, COL6A3, FTH1, MMP7, NPM3, DUSP8, FPR1, CRELD2, PSD3, ANPEP, OXSR1, CCRL2, WT1, PRAME, ASCC1, CFI, CXADR, ATP1A1,
IGFBP2, SNX6, RGS10, STMN2, IGFBP4, HOPX, MTUS1, NUDCD3, SYT11, DDIT4, PEG10, SPON1, NSMF, KRAS, FKBP10, FRMD4B, RRAS2, CD99, KLHL24

Gene set: Ro-16-6941
